morantel-1840
Homo sapiens, Enrichr library Old CMAP

Set type: genes differentially expressed after treatment with a drug or compound
Resource: http://www.broadinstitute.org/cmap/

Up-regulated or higher (100):
- SLC35A2 (solute carrier family 35 member A2)
- CLEC4E (C-type lectin domain family 4 member E)
- CD9 (CD9 molecule)
- TJAP1 (tight junction associated protein 1)
- ADTRP (androgen dependent TFPI regulating protein)
- ADAMTS9 (ADAM metallopeptidase with thrombospondin type 1 motif 9)
- LZTS3 (leucine zipper tumor suppressor family member 3)
- KPTN (kaptin, actin binding protein)
- HDAC7 (histone deacetylase 7)
- RSPH14 (radial spoke head 14 homolog)
- ITPKC (inositol-trisphosphate 3-kinase C)
- HCFC1R1 (host cell factor C1 regulator 1)
- SPG21 (SPG21 abhydrolase domain containing, maspardin)
- KRIT1 (KRIT1 ankyrin repeat containing)
- ACTN1 (actinin alpha 1)
- OLFM1 (olfactomedin 1)
- DOK5 (docking protein 5)
- SCAMP5 (secretory carrier membrane protein 5)
- MUC1 (mucin 1, cell surface associated)
- IGLL3P (immunoglobulin lambda like polypeptide 3, pseudogene)
- SLITRK5 (SLIT and NTRK like family member 5)
- SIDT2 (SID1 transmembrane family member 2)
- MBNL3 (muscleblind like splicing regulator 3)
- FAM50B (family with sequence similarity 50 member B)
- DHODH (dihydroorotate dehydrogenase (quinone))
- DGCR11 (DiGeorge syndrome critical region gene 11)
- RPL18 (ribosomal protein L18)
- PTBP3 (polypyrimidine tract binding protein 3)
- CDCP1 (CUB domain containing protein 1)
- ATP8B2 (ATPase phospholipid transporting 8B2)
- NKX3-2 (NK3 homeobox 2)
- VCX2 (variable charge X-linked 2)
- CYRIA (CYFIP related Rac1 interactor A)
- OSBPL10 (oxysterol binding protein like 10)
- RPS23 (ribosomal protein S23)
- IL11 (interleukin 11)
- HPN (hepsin)
- GRK3 (G protein-coupled receptor kinase 3)
- FBXL7 (F-box and leucine rich repeat protein 7)
- MT1E (metallothionein 1E)
- DNAJB12 (DnaJ heat shock protein family (Hsp40) member B12)
- SEMA6B (semaphorin 6B)
- JAM3 (junctional adhesion molecule 3)
- MBD5 (methyl-CpG binding domain protein 5)
- G3BP1 (G3BP stress granule assembly factor 1)
- SPN (sialophorin)
- LOC390998
- MVD (mevalonate diphosphate decarboxylase)
- MED6 (mediator complex subunit 6)
- PPM1A (protein phosphatase, Mg2+/Mn2+ dependent 1A)
- ZBTB40 (zinc finger and BTB domain containing 40)
- OR7E47P (olfactory receptor family 7 subfamily E member 47 pseudogene)
- MARK4 (microtubule affinity regulating kinase 4)
- TAS2R4 (taste 2 receptor member 4)
- CYP2A6 (cytochrome P450 family 2 subfamily A member 6)
- APOC2 (apolipoprotein C2)
- EWSR1 (EWS RNA binding protein 1)
- MMP14 (matrix metallopeptidase 14)
- OAS2 (2'-5'-oligoadenylate synthetase 2)
- ZBTB7A (zinc finger and BTB domain containing 7A)
- EFCAB6 (EF-hand calcium binding domain 6)
- RPS19 (ribosomal protein S19)
- SH2D2A (SH2 domain containing 2A)
- NCOA2 (nuclear receptor coactivator 2)
- EPHA4 (EPH receptor A4)
- BGLAP (bone gamma-carboxyglutamate protein)
- ICAM2 (intercellular adhesion molecule 2)
- TRAIP (TRAF interacting protein)
- CNTLN (centlein)
- PCNX2 (pecanex 2)
- IGLJ3 (immunoglobulin lambda joining 3)
- TNFAIP2 (TNF alpha induced protein 2)
- CHPF (chondroitin polymerizing factor)
- NCKIPSD (NCK interacting protein with SH3 domain)
- ERN2 (endoplasmic reticulum to nucleus signaling 2)
- RHBDF2 (rhomboid 5 homolog 2)
- ATP6V0A1 (ATPase H+ transporting V0 subunit a1)
- RTL8A (retrotransposon Gag like 8A)
- CRISPLD2 (cysteine rich secretory protein LCCL domain containing 2)
- SGCB (sarcoglycan beta)
- CILP (cartilage intermediate layer protein)
- CACNA1A (calcium voltage-gated channel subunit alpha1 A)
- PHF20 (PHD finger protein 20)
- DNAJA4 (DnaJ heat shock protein family (Hsp40) member A4)
- SRSF11 (serine and arginine rich splicing factor 11)
- SLC39A9 (solute carrier family 39 member 9)
- ATOSB (atos homolog B)
- CNGB3 (cyclic nucleotide gated channel subunit beta 3)
- NFKBIB (NFKB inhibitor beta)
- NEB (nebulin)
- NPY6RP (neuropeptide Y receptor Y6, pseudogene)
- SLAMF8 (SLAM family member 8)
- RPL13A (ribosomal protein L13a)
- ACTC1 (actin alpha cardiac muscle 1)
- ZNF710 (zinc finger protein 710)
- CRYL1 (crystallin lambda 1)
- RPS20 (ribosomal protein S20)
- GRIP2 (glutamate receptor interacting protein 2)
- LTBP3 (latent transforming growth factor beta binding protein 3)
- CTNS (cystinosin, lysosomal cystine transporter)

Down-regulated or lower (100):
AAAS ABCA5 ADNP AKTIP ARHGAP12 BBC3 BIN2 BIN3 BRMS1 C17orf75 CARM1 CCDC47 CD151 CD302 CDIPT CDT1 CEL CEP72 CHST12 CRELD2 CRIP1 DNAAF2 DNAJC1 DPAGT1 DPYD
DTWD1 DYM ECM1 ETAA1 EXOC5 GEMIN4 GMEB1 GMPPA GTF3C5 HIRA HSPA4L IFIT1 IFT81 IL18 INPP1 INPP5E IREB2 ISOC1 KIFC1 KPNA4 LIN37 LOC100288007 LOC157627 LXN MECR
MICA MPDU1 MXD3 NDUFAF7 NPIPB15 NPM3 NRN1 NTAN1 PDSS2 PEX7 PHC1 PIEZO1 PIKFYVE PLIN3 POGLUT2 POLR1G POMT1 POR PPDPF PPP3R1 PROSER1 PRRC1 RBBP5 RBM4B RBM7
RETSAT RNF141 RSF1 SCFD1 SLC25A40 SLC29A2 SMAD7 SNHG3 SPECC1L STRN4 TAF15 TMEM268 TOM1L1 TOR4A TRMT13 TSC22D1 TYW2 UNC45A USP8 YIPF1 ZMAT5 ZMYM3 ZNF140 ZNF675 ZNF804A
